Organism: Homo sapiens
Source: CM4AI KOLF21J CRISPRi Gene Perturbation Atlas, Harmonizome

Up-regulated genes (254):
XPNPEP1 OPN1SW SLAMF6 TLR8 MORN2 RPL12 ZNF835 TNFSF4 PEAR1 CLCNKA UCN PCDH17 PTGR3 TBCB CHERP RNASE6 GOLGA8N TTC19 OR2AT4 H3C13 SCGB1A1 MARCOL OOSP1 KISS1 TBPL2
OTULINL NDUFS5 SF3B5 HNF1A KLRF1 SLFN14 NEURL1B AKR1C1 MOV10L1 SPATA31F3 RABL2A SH3GLB1 AKR1D1 HNRNPUL1 RS1 SLC25A33 SPATA22 POLD4 IL36R OR6F1 PTCRA SLC35C1 TRIM50 APOC4 NPY2R
CNGB1 MYO18B PCDHAC2 SYCP2 MAJIN ZNF132 OR13G1 PPEF2 CCN3 OR52E5 ARL14EPL SPDEF KY FAM240C LURAP1L ADRA1A IHH GDF7 INSYN2A ERVV-1 CHRFAM7A CNOT10 STPG4 SSR4 PKMYT1
HMGCLL1 ACVRL1 RPS6 CLDN16 MTMR6 CCNA1 FAM9B GTSF1 PCDHA2 OR52N4 ACSL1 KCNA6 RHOJ OVCH1 DERPC TEX11 LOC124903372 ITGB6 ATP4B ZNF587B RFPL2 IL5RA CTRC FTH1 TDG
SOX1 RPS3A GCNT3 TMCO2 RHCE IFITM10 F2RL3 AREG ACOT1 PTPN22 FNDC1 ADH1A CEACAM21 ADGRG3 RAET1E PTGFR ASB17 OR10A6 BMP3 PITPNB ABCA6 OR9A2 CHRNA1 AOC1 PRKAG3
TMDD1 CLDN22 C11orf91 SLC25A31 ANXA8 ERMN PNMA6F PIWIL3 PRKACB OR6B1 PTH2 C1orf141 APOL6 CALY MAL MIP TNFRSF13B HTR3E TMEM129 DPRX RUMY3 SYTL4 CDK5R2 ZC3H11B TEX101
RBP4 MAGEA2 BOLA2 ALKBH4 AMPD1 CLEC4D RIIAD1 FAM216B GYPE FAM90A12 CXCL13 PCDHA5 PHC1 CFHR4 MAG ZNF648 TMEM272 ALLC CALHM5 SERINC4 QTRT2 SPDYE8 L2HGDH SLX1B ZSWIM2
FOXI2 DEFB136 SAMD5 RFC5 C3AR1 C2orf78 SLC5A12 IL33 ERVFRD-1 OCM TPTE TMEM52B KCNA2 PRSS21 UBE2NL SULT1B1 MORC1 UBQLNL DPH1 ASRGL1 PCOLCE IL23R NPPB RAB44 MYO6
KCNC2 HAVCR1 ATP2B3 ARHGAP36 MAPK11 CLEC5A FCER2 AGXT2 TOP1MT ERLEC1 XKR3 CBX8 KLRK1 CAMTA2 TBX22 UBA52 C9orf152 SH3TC2 RTP3 SLC6A17 CTXND1 SNCB THEMIS KLHL1 PLEKHA1
PIWIL1 CHI3L1 SLC66A2 GPKOW ZNF503 GRAPL OLFM4 SEM1 NLRP11 TMPRSS11D GSAP ZAP70 OCSTAMP IL1A PNLIPRP1 TOPAZ1 FAM9C OPALIN TNFRSF19 TMEM176B LY6L MAGEB3 PATE4 SBK3 TMEM119
TSGA13 ZNF98 TAF9B LOC124900192

Silenced gene: ALOX12
